CPC015 NPC 24H-perphenazine-10.0
Homo sapiens, Enrichr library LINCS L1000 Chem Pert

Set type: genes differentially expressed after treatment with a drug or compound
Resource: https://clue.io/

Up-regulated or higher (46):
AAK1, ABCC8, ABI2, ADAMTS8, ALMS1, APMAP, ATXN1, B9D2, BABAM1, BRAP, BTF3P11, CAPN5, CDC14B, CLN5, CTSL, DOCK6, EFCAB11, EIF1AX, EPAS1, ESR1, FRZB, GABBR2, GAR1, GTF2E2, ITGA7,
ITGA8, JMJD7, KCNJ12, LAMA2, MAB21L1, MFNG, MLEC, NFX1, NPR2, PPFIBP2, PPIA, RTN3, TALDO1, TANC2, TCF12, TCF3, TCP11L1, TMEM230, WASHC3, WSB1, YRDC

Down-regulated or lower (30):
ADCY2, ARHGAP25, ATP6V1D, BCLAF1, BCR, BMP1, BTBD7, CHI3L1, CHRNA4, COL8A1, CORO1A, DENR, DHRS2, EED, EIF1B, EIF4A1, ERBB2, GTPBP4, HHEX, HNF4A, KNL1, LINC00588, NRIP1, PIGB, PRKACA,
QTMAN, SMNDC1, STX4, TCERG1, TOP2A
